Gene set: sulfametoxydiazine-2712
Species: Homo sapiens
Database: Harmonizome dataset CMAP Signatures of Differentially Expressed Genes for Small Molecules
Set type: small molecule perturbation
Association: gene-small molecule associations by differential expression of gene following small molecule perturbation
Measurement: gene expression by microarray

Increased expression (99):
ABTB2, ADAM20, ADAMTS20, AIRE, ALDOAP2, ANKRD2, AP1M2, ASB4, ATP10A, ATP2B3, BAZ2B, BCL3, BTRC, CA5B, CCR5, CD24, CDC42EP2, CDO1, CEACAM5, CNMD, CNNM2, COL8A2, CREB5, CRHR2, CST4,
DAG1, DBNDD1, DCN, DGCR2, DLX2, DMP1, DNAI2, DPP4, DPY19L1P1, EPYC, EXTL3, EYA2, FGF6, FZD4, GABARAPL3, GAS1, GJA8, GNAT2, GPM6B, GPR153, GRK2, H2AC14, HLA-DPA1, IGFBP6, IGL,
IKZF4, IL36G, ITGB1BP2, JHY, JPH3, KIF1A, KRT6B, LILRP2, LMNA, MMP14, MTMR8, MTSS1, NCOR2, NDST1, NOTCH3, NTRK1, PAX4, PCDHGA9, PDCD6, PDGFRA, PKNOX2, PLCB1, PLEKHS1, PRB1, PTGDS,
PTGER3, RAB11B, RAB26, RBFOX1, RIPOR2, RPL23AP32, RRAD, SAA4, SAMD14, SCIN, SHMT1, SIPA1L3, SLC24A1, SMAD6, SMCP, SPRR2B, TACR1, TDRD12, TFDP3, TMEFF1, VPS9D1, WDR1, ZER1, ZNF518A

Decreased expression (96):
- COG4 (component of oligomeric golgi complex 4)
- MYOZ3 (myozenin 3)
- INA (internexin neuronal intermediate filament protein alpha)
- AFDN-DT (AFDN divergent transcript)
- UAP1L1 (UDP-N-acetylglucosamine pyrophosphorylase 1 like 1)
- CCDC69 (coiled-coil domain containing 69)
- RAB23 (RAB23, member RAS oncogene family)
- N4BP2L2-IT2 (N4BPL2 intronic transcript 2)
- BSPRY (B-box and SPRY domain containing)
- CCDC85C (coiled-coil domain containing 85C)
- FEM1C (fem-1 homolog C)
- VPS50 (VPS50 subunit of EARP/GARPII complex)
- CD300C (CD300c molecule)
- DOC2A (double C2 domain alpha)
- KCTD20 (potassium channel tetramerization domain containing 20)
- ARMC6 (armadillo repeat containing 6)
- DZANK1 (double zinc ribbon and ankyrin repeat domains 1)
- BTBD8 (BTB domain containing 8)
- NLK (nemo like kinase)
- ITGA10 (integrin subunit alpha 10)
- HCAR3 (hydroxycarboxylic acid receptor 3)
- MDM4 (MDM4 regulator of p53)
- PMFBP1 (polyamine modulated factor 1 binding protein 1)
- PLD3 (phospholipase D family member 3)
- PCDHGA8 (protocadherin gamma subfamily A, 8)
- PGP (phosphoglycolate phosphatase)
- ACP6 (acid phosphatase 6, lysophosphatidic)
- GPR22 (G protein-coupled receptor 22)
- UPK3A (uroplakin 3A)
- CCDC57 (coiled-coil domain containing 57)
- DNM3 (dynamin 3)
- KLF13 (KLF transcription factor 13)
- BPHL (biphenyl hydrolase like)
- TBL1Y (transducin beta like 1 Y-linked)
- GPR27 (G protein-coupled receptor 27)
- TET3 (tet methylcytosine dioxygenase 3)
- ZNF510 (zinc finger protein 510)
- DOCK4 (dedicator of cytokinesis 4)
- IK (IK cytokine)
- TRPV2 (transient receptor potential cation channel subfamily V member 2)
- PARG (poly(ADP-ribose) glycohydrolase)
- TPM3 (tropomyosin 3)
- HLA-DMA (major histocompatibility complex, class II, DM alpha)
- AMDHD2 (amidohydrolase domain containing 2)
- MOCS3 (molybdenum cofactor synthesis 3)
- NT5M (5',3'-nucleotidase, mitochondrial)
- ITGA2 (integrin subunit alpha 2)
- ZDHHC14 (zDHHC palmitoyltransferase 14)
- H1-4 (H1.4 linker histone, cluster member)
- OLAH (oleoyl-ACP hydrolase)
- HROB (homologous recombination factor with OB-fold)
- KIF17 (kinesin family member 17)
- MXD3 (MAX dimerization protein 3)
- ARRB1 (arrestin beta 1)
- CHRNA5 (cholinergic receptor nicotinic alpha 5 subunit)
- PARP16 (poly(ADP-ribose) polymerase family member 16)
- INF2 (inverted formin 2)
- RPL13P5 (ribosomal protein L13 pseudogene 5)
- TSC22D4 (TSC22 domain family member 4)
- TRPC4AP (transient receptor potential cation channel subfamily C member 4 associated protein)
- FAM50B (family with sequence similarity 50 member B)
- C1orf159 (chromosome 1 open reading frame 159)
- CHST11 (carbohydrate sulfotransferase 11)
- CDK6 (cyclin dependent kinase 6)
- RPRD2 (regulation of nuclear pre-mRNA domain containing 2)
- ENTPD7 (ectonucleoside triphosphate diphosphohydrolase 7)
- REC8 (REC8 meiotic cohesin complex component)
- CLTCL1 (clathrin heavy chain like 1)
- SYCP2 (synaptonemal complex protein 2)
- TTC23 (tetratricopeptide repeat domain 23)
- NEUROD4 (neuronal differentiation 4)
- FBXW7 (F-box and WD repeat domain containing 7)
- RAB3D (RAB3D, member RAS oncogene family)
- NSUN6 (NOP2/Sun RNA methyltransferase 6)
- PIM1 (Pim-1 proto-oncogene, serine/threonine kinase)
- AOPEP (aminopeptidase O (putative))
- RANBP17 (RAN binding protein 17)
- ZNF76 (zinc finger protein 76)
- PLTP (phospholipid transfer protein)
- POLM (DNA polymerase mu)
- CDC42SE1 (CDC42 small effector 1)
- LIMD2 (LIM domain containing 2)
- TNFSF14 (TNF superfamily member 14)
- GNG4 (G protein subunit gamma 4)
- DHRS7B (dehydrogenase/reductase 7B)
- THRAP3 (thyroid hormone receptor associated protein 3)
- FLCN (folliculin)
- GPR65 (G protein-coupled receptor 65)
- SLC68A1 (solute carrier family 68 member 1)
- SLC35F6 (solute carrier family 35 member F6)
- GPC3 (glypican 3)
- CHMP1A (charged multivesicular body protein 1A)
- ANXA6 (annexin A6)
- LZTR1 (leucine zipper like post translational regulator 1)
- TRAF2 (TNF receptor associated factor 2)
- MINDY3 (MINDY lysine 48 deubiquitinase 3)
